Organism: Homo sapiens
Source: Enrichr library Table Mining of CRISPR Studies
Set type: hits from tables of published CRISPR screens

Genes (83):
- ANG (angiogenin)
- AREG (amphiregulin)
- AXL (AXL receptor tyrosine kinase)
- BMP2 (bone morphogenetic protein 2)
- BMP6 (bone morphogenetic protein 6)
- CCL1 (C-C motif chemokine ligand 1)
- CCL13 (C-C motif chemokine ligand 13)
- CCL2 (C-C motif chemokine ligand 2)
- CCL20 (C-C motif chemokine ligand 20)
- CCL25 (C-C motif chemokine ligand 25)
- CCL26 (C-C motif chemokine ligand 26)
- CCL3 (C-C motif chemokine ligand 3)
- CCL7 (C-C motif chemokine ligand 7)
- CD55 (CD55 molecule (Cromer blood group))
- CD9 (CD9 molecule)
- CSF1 (colony stimulating factor 1)
- CSF2 (colony stimulating factor 2)
- CSF2RB (colony stimulating factor 2 receptor subunit beta)
- CSF3 (colony stimulating factor 3)
- CXCL1 (C-X-C motif chemokine ligand 1)
- CXCL11 (C-X-C motif chemokine ligand 11)
- CXCL12 (C-X-C motif chemokine ligand 12)
- CXCL2 (C-X-C motif chemokine ligand 2)
- CXCL3 (C-X-C motif chemokine ligand 3)
- CXCL5 (C-X-C motif chemokine ligand 5)
- CXCL6 (C-X-C motif chemokine ligand 6)
- CXCL8 (C-X-C motif chemokine ligand 8)
- EGFR (epidermal growth factor receptor)
- EREG (epiregulin)
- ETS2 (ETS proto-oncogene 2, transcription factor)
- FAS (Fas cell surface death receptor)
- FGF2 (fibroblast growth factor 2)
- FGF7 (fibroblast growth factor 7)
- GDF15 (growth differentiation factor 15)
- GMFG (glia maturation factor gamma)
- HGF (hepatocyte growth factor)
- ICAM1 (intercellular adhesion molecule 1)
- ICAM3 (intercellular adhesion molecule 3)
- IGF1 (insulin like growth factor 1)
- IGF2R (insulin like growth factor 2 receptor)
- IGFBP1 (insulin like growth factor binding protein 1)
- IGFBP2 (insulin like growth factor binding protein 2)
- IGFBP6 (insulin like growth factor binding protein 6)
- IL13 (interleukin 13)
- IL15 (interleukin 15)
- IL1A (interleukin 1 alpha)
- IL1B (interleukin 1 beta)
- IL6 (interleukin 6)
- IL6ST (interleukin 6 cytokine family signal transducer)
- IL7 (interleukin 7)
- INHA (inhibin subunit alpha)
- INHBA (inhibin subunit beta A)
- IQGAP1 (IQ motif containing GTPase activating protein 1)
- ITGA2 (integrin subunit alpha 2)
- ITPKA (inositol-trisphosphate 3-kinase A)
- MIF (macrophage migration inhibitory factor)
- MMP1 (matrix metallopeptidase 1)
- MMP10 (matrix metallopeptidase 10)
- MMP12 (matrix metallopeptidase 12)
- MMP13 (matrix metallopeptidase 13)
- MMP14 (matrix metallopeptidase 14)
- MMP2 (matrix metallopeptidase 2)
- MMP3 (matrix metallopeptidase 3)
- MMP7 (matrix metallopeptidase 7)
- MMP9 (matrix metallopeptidase 9)
- NGF (nerve growth factor)
- PECAM1 (platelet and endothelial cell adhesion molecule 1)
- PIGF (phosphatidylinositol glycan anchor biosynthesis class F)
- PLAUR (plasminogen activator, urokinase receptor)
- PTGES (prostaglandin E synthase)
- RPS6KA5 (ribosomal protein S6 kinase A5)
- SERPINB2 (serpin family B member 2)
- SERPINE1 (serpin family E member 1)
- TGFB1 (transforming growth factor beta 1)
- TIMP1 (TIMP metallopeptidase inhibitor 1)
- TIMP2 (TIMP metallopeptidase inhibitor 2)
- TNFRSF10C (TNF receptor superfamily member 10c)
- TNFRSF11B (TNF receptor superfamily member 11b)
- TNFRSF1A (TNF receptor superfamily member 1A)
- TNFRSF1B (TNF receptor superfamily member 1B)
- VEGFA (vascular endothelial growth factor A)
- VEGFC (vascular endothelial growth factor C)
- WNT2 (Wnt family member 2)

Set: Supplemental, PMC6519963 (Tablesupplemental)
Study: PMC6519963
